K562 DANUSERTIB 10NM 24H
Homo sapiens, Enrichr library Sciplex Drug Perturbation Signatures 2025

Set type: genes differentially expressed after treatment with a drug or compound
Resource: https://jaspar.elixir.no/

Up-regulated or higher (498):
NBAS, RBBP4, RANBP3, PDS5A, BCAS2, COX5B, BABAM2, PABPC1, HYCC2, SOS2, MCM3, TBC1D31, FOXO3, WNK1, KMT2A, ST3GAL3, GALNT10, PKN1, KANSL1, KLHL22, BCAS3, TFR2, ZYG11B, PHF21A, PAXIP1,
BTBD7, CHLSN, MAPRE3, TYW1B, GSE1, CRTC1, FOXK2, SUPT6H, GOLGA1, EIF4B, PEAK1, OLA1, CMBL, SPG11, RBMX, ZFPM2, PTPN4, N4BP2L2, SACK1D, LRCH3, INTS6, VRK3, POLG2, CLTCL1, PPDPF,
GTF2I, MOB3A, STEAP1B, GABRG3, ARHGAP35, ACYP2, RPLP2, MYO16, ARID1B, PHYKPL, CCNI, EXOC4, PHF12, CPQ, RC3H1, NFATC3, RNF38, MRPS15, NUP42, URI1, MYO9B, NSMCE2, RNF138, DYNC1LI1, EGFL8,
UIMC1, PCDH9, ESR1, PHIP, RRM1, KAT6B, TCP11L1, IL12RB2, BOD1L1, GNB1, PCSK6, RBM12B, ATG10, HERC4, WDR7, BIRC6, PTH2R, RPL8, ZHX3, HBA1, ST3GAL2, PTK2, PPP1R9B, ETFA, NUP214,
DYNC1LI2, CPEB3, PSTPIP2, KDM6A, XXYLT1, CREB3L2, PARP4, ZFAND6, AGAP1, BCL2L1, RPL32, SKP1, BPTF, DENND5A, BCR, UGGT1, NCOA1, STAM, SLC13A3, ITCH, SCAF8, TMEM63B, PRKD2, NTAQ1, SDCCAG8,
BCLAF1, MRNIP, PPIL2, RHBDD1, TPMT, ELOVL6, CDC73, GATA1, TBCE, TBC1D32, PHF19, ECSIT, CTPS2, MAP3K20, ASH1L, HNRNPM, TRA2B, NCOA2, PTPRJ, OTUD7B, KIF5B, NF1, NPRL3, UBE3D, MICALL2,
ERMAP, NOL4L, SLCO2B1, SNX9, MED15, ROBO2, SNX8, DYRK1A, ASCC1, HSPG2, PHACTR4, INTS9, WRN, SPG7, SPPL3, ZBTB20, KSR1, DCAF10, SATB2, EVL, MAPKAPK5, TAOK3, SULF2, ATXN2, PTDSS1,
YJU2B, CRPPA, DAG1, METAP1D, XIAP, ASAH1, YWHAE, SLC25A13, TMOD3, ATAD1, PTGES3, ARHGEF12, GNAS, BRAF, ANP32A, TSPAN5, TSEN2, SOX6, MBOAT2, TYW1, BMPR1A, COG4, CDH12, TBCD, ZMYM2,
ATP11B, MROH1, RPL10A, GALNT11, VPS13B, CENPT, SIK2, NEK7, SNX1, LRP5, MACROH2A1, FBXL20, BLVRB, FBXO42, SIRAL2, IRF2BPL, RASSF1, MAP3K2, TET2, GPHRA, POM121, TANGO2, SLC44A5, POM121C, CEP95,
ZFAND3, TBC1D2B, IP6K1, CSTF3, RALGAPA2, BRIP1, POLR1B, RPS11, PPP2R5C, BRD4, TRIM33, FNBP4, RNF215, CAPZB, CFAP53, CENPE, CDC42BPA, UBE2K, FAM133B, WDR70, MAST2, UBR4, INVS, COP1, SMARCC1,
ZUP1, STRN3, NFAT5, GALNT5, RNF121, ACTR3B, RSU1, MAD1L1, AMMECR1, ZDHHC20, ABCC4, RSL1D1, NUP107, ACD, CNOT7, GLYR1, DYNC2I1, SMG6, WDR59, KIF13B, NAV1, KMT2E, MAP4, ANKS1A, AGPS,
PUM1, LARP4, STRBP, PTPN11, STAT2, POLK, ZNF251, AKR1C1, ANKRD12, RPL5, ASPM, ATP6V0B, MALRD1, RLF, ARHGAP15, RPS6KC1, NAA15, HECTD4, MUSK, TXK, TPRN, BRD10, VPS13D, SRPK2, GNAQ,
BCOR, FAM222B, ZCCHC7, PTPRA, SUGP1, UBQLN1, PNPT1, TTC28, RSRP1, RPS17, RREB1, B3GALNT2, GMPR, SS18L1, ASAP1, SRPK1, CUL1, STX12, LRP10, NR2C1, GDI2, ZDHHC17, LUZP1, PRKAR2B, XPO4,
ST8SIA6, MYO3B, TAF15, SERTAD2, PLCL1, MICU1, MLH1, ENOSF1, RBM6, MARCHF3, AGAP3, RHCE, RPL13A, ZSCAN12, NOSTRIN, REV3L, ABL1, NMNAT1, HBZ, QTMAN, LTBP4, LRBA, STK24, PIEZO1, PDSS2,
TMEM245, CDK6, UBE3C, MYO9A, NEBL, RIPOR3, ZNF609, ANO10, ABHD18, PDE7A, LMLN, VSIG10, DNAJC6, PRAME, GMPS, ZEB1, PRKAR2A, GPBP1L1, TRA2A, ZEB2, ZER1, DYM, GATAD2B, HECTD1, RAB27A,
PPP1R12B, FAM149B1, TFPI, SMIM44, CNOT4, LDAH, HERC1, POLR3H, RERE, NCEH1, RANBP9, LIN54, SLC35F5, TNRC6B, RPS9, ATP11C, ATP5F1B, STAT5B, GALNT15, RORA, GIGYF2, CTTN, SLC30A10, WASF1, SMC6,
PIP4K2A, SRSF4, TBC1D14, HPRT1, HIVEP1, ECHDC1, MBTD1, ATF7IP2, NRIP1, EVI5, NCOR1, BAZ2A, KEL, ANK3, ZNF586, ZNF292, PKN2, RPS6KA3, ZMYND8, STAT3, CUL5, TEC, FBXL17, SNX29, GALM,
EXOC6B, PIK3CA, RPS23, GOLPH3, PLEC, CORO2A, IGSF1, RPS16, WWOX, CSTPP1, UBR1, PLD3, STAU2, XRN1, ZNF124, DENND4A, EPS15, PRR11, AGO1, SCAP, RPS28, XPR1, UBE2D2, GDNF, ZNF431,
RAB2A, AGO2, NLRP1, CD46, HMGXB4, TRAP1, KDM4C, NFIA, FBXO11, EDC3, RNF214, SCAMP1, ARHGAP5, KIAA1191, RFX7, EPB41, AMFR, WDTC1, HS2ST1, TCF12, PIGL, CAB39, CUX1, ASXL2, LRCH1,
SPIDR, GFRA1, PPM1G, TTC3, ZNF169, UBR3, ANKRD23, CCDC12, SLC25A2, PKP4, SPTA1, MTDH, DROSHA, SLC12A9, LTAP1, RPTOR, DDX1, RNGTT, ZBTB35, ELP2, ZDHHC14, GAPDH, LMNB1

Down-regulated or lower (499):
AARS1, AATF, ACAD10, ACSL4, ACTN4, ACTR3, ADAM10, ADAMTS14, ADAMTSL4, ADGRB3, ADGRE2, ADGRV1, ADNP, AFF4, AHCYL1, AIG1, AKAP11, AKAP8L, ALDH1A2, ALPK1, AMOTL1, ANAPC5, ANK1, ANKRD13C, ANKRD28,
ANTXR2, AP1G1, APRT, APTX, ARHGAP11B, ARHGAP18, ARHGAP21, ARHGAP6, ARID4B, ARIH1, ARL15, ASCC3, ASPH, ATG7, ATP2A2, ATP2A3, ATP2B4, ATP5MC3, AUH, AURKA, B2M, B4GALT5, BACH2, BBX, BCAP31,
BIN3, BLTP2, BMP2K, BRCA1, BST2, CALU, CANT1, CANX, CAP1, CARD11, CASS4, CCAR1, CCDC88A, CCNY, CD2AP, CDC14A, CDC25C, CDC45, CDCA2, CDCP1, CDKAL1, CENPC, CENPF, CEP170, CERS6,
CFAP161, CFLAR, CHD4, CHEK2, CHML, CHST11, CLIC1, CLSTN1, CLTC, CLYBL, CMSS1, CMTM4, CNKSR3, CNN2, CNOT10, CNTNAP2, COASY, COG7, COPA, COPS2, CRADD, CREM, CRKL, CRLF3, CSE1L,
CSNK2A2, CTCFL, CTNNA1, CTSC, CYB561, DCAF6, DCHS2, DDX39B, DEAF1, DHX29, DHX35, DIAPH1, DIAPH3, DIP2B, DLK1, DNAJC1, DNAJC2, DNAJC8, DOCK11, DOCK8, DSG2, DST, DSTYK, DTL, ECPAS,
EEA1, EGFL7, EGLN1, EHBP1, EIF4G1, ELF4, EML4, ENKUR, ENO1, ENPP3, EP300, EPB41L2, EPC2, EPRS1, ERC1, ESD, ESRRB, ETF1, EXOC6, EZH2, FAF1, FAM168B, FAM171A1, FAM178B, FANCM,
FBXL13, FBXO17, FDPS, FKBP5, FLNA, FLNB, FNDC3A, FNDC3B, FUS, GAB2, GAPVD1, GART, GBE1, GCLM, GFOD1, GFPT1, GLO1, GLUL, GOLGA2, GPATCH4, GSR, HADHB, HAT1, HBG1, HDAC8,
HELZ, HIP1, HMBOX1, HNRNPA1, HNRNPD, HNRNPU, HPCAL1, HSP90AA1, HSP90AB1, HSP90B1, HSPA5, HSPA8, HSPA9, ICE1, IGF2BP1, IGF2BP3, IMPDH1, INSIG1, IPO9, IQGAP1, ITFG2, ITSN2, JAK1, JMJD1C, KATNBL1,
KCNMB3, KHDC4, KHSRP, KIF13A, KIF14, KIF18A, KIF18B, KIF2A, KIF2C, KIF4A, KLF6, KLHDC10, KMT2C, KPNB1, LAPTM4B, LARP1, LARP4B, LARS1, LDHA, LDLR, LIMS1, LIN9, LLGL2, LMAN2, LMBR1,
LOC112694756, LONP2, LRRC8B, LSM12, LUC7L, LYPLA1, MACF1, MAML2, MAN1A1, MAN1A2, MAP1B, MAP4K3, MAP7, MAPK1, MAPK8, MARCHF6, MARK3, MBNL1, MBOAT7, MCM3AP, MDM4, MED13, MKI67, MKLN1, MLEC,
MOB3B, MRPL20, MTHFD1L, MVD, MYH9, NAP1L1, NCOA7, NCOR2, NEDD4, NEMF, NGLY1, NIBAN1, NLK, NMU, NNT, NOC2L, NOL10, NR2F2, NUCB1, NUDC, NUSAP1, OFD1, ORC5, OSBPL3, OSTC,
P4HA1, PA2G4, PACRGL, PARD3B, PARK7, PARN, PARVB, PDIA3, PDIA4, PDLIM5, PELI1, PGPEP1, PHF20, PHF3, PHKB, PHTF2, PI4KB, PIBF1, PICALM, PIK3CB, PITPNA, PITRM1, PKD1, PLEKHB2, PLEKHM2,
PLIN4, PLOD1, PNISR, POLA1, POLH, POTEF, PPA1, PPFIA1, PPM1F, PRDX1, PRKACB, PRKCA, PRKCB, PRKCSH, PROS1, PRPF40A, PRPF8, PSMB1, PTP4A2, PTP4A3, PTPN7, PTPRB, PTPRC, QSER1, RAB11FIP1,
RABL6, RAI14, RAP1B, RAPGEF1, RASSF3, RBM39, RELN, RFC2, RHEB, RHOA, RILPL1, RNASE3, RNF169, RNF217, RNF24, ROCK2, RPL37A, RPL4, RPL6, RPS5, RPS7, RPS8, RRAS2, RTN4, RUNX1,
SACK1A, SACK1H, SAMD1, SAMD4A, SAMSN1, SAP130, SARS2, SBF2, SCAF11, SCAND3, SCD, SCG3, SCN9A, SEC31A, SEMA3A, SEMA4B, SERBP1, SET, SETD5, SFPQ, SFTPA2, SH2B3, SH3BGRL3, SLAIN2, SLC16A1,
SLC25A3, SLC2A3, SLC31A1, SLC38A1, SLC38A10, SLC39A14, SLC5A3, SLC6A6, SLC7A11, SLC7A5, SLTM, SMARCA4, SMC4, SMC5, SMG1, SMYD3, SND1, SNRPD2, SON, SORT1, SOS1, SPTBN1, SQLE, SQSTM1, SRGN,
SRRM1, SSR1, SSR3, ST6GAL1, STAT5A, STIL, STIP1, STON2, STRN, STXBP5, SUGP2, SUPT3H, SUSD1, SYNJ2, TAC4, TBL1XR1, TELO2, TGFB1, TGFBR1, TGOLN2, THADA, THRAP3, THRB, TIAM2, TIMP1,
TMEM116, TMEM165, TMEM94, TMPO, TNPO2, TOPBP1, TOX4, TP53BP2, TPM3, TPR, TPST2, TPX2, TRAM1, TRAPPC9, TRIM27, TRIM56, TRPC4AP, TSC22D2, TTC1, TTC21B, TTC7B, TTL, TUBA1B, TUBA1C, TUFM,
TUSC3, TXLNG, TXNIP, TXNRD1, UBAP2, UBC, UBE2G1, UBE2L3, UBR5, UCK2, UQCC1, USP14, USP25, USP33, USP47, USP8, VAC14, VASP, VCL, VDAC1, VEGFB, VIM, VOPP1, VPS13A, VPS72,
WARS1, WASF2, WDPCP, WDR26, WDR33, WDR4, WSB1, XPC, XPO1, XPO5, XRCC5, YARS1, YES1, YTHDC2, YWHAG, YWHAZ, ZBTB38, ZNF175, ZNF207, ZNF215, ZNF367, ZNF83, ZNRF2, ZYX
